Organism: Homo sapiens
Source: Harmonizome dataset Tahoe Therapeutics Tahoe 100M Perturbation Atlas
Set type: drug perturbation
Association: gene-drug perturbation associations by differential expression of gene following drug perturbation
Measurement: gene expression by RNA-seq

Increased expression (100):
- FTH1 (ferritin heavy chain 1)
- PTMA (prothymosin alpha)
- XPO1 (exportin 1)
- B2M (beta-2-microglobulin)
- NDRG1 (N-myc downstream regulated 1)
- PCLO (piccolo presynaptic cytomatrix protein)
- AHNAK (AHNAK nucleoprotein)
- RPS3 (ribosomal protein S3)
- NAMPT (nicotinamide phosphoribosyltransferase)
- RPS19 (ribosomal protein S19)
- HSP90AB1 (heat shock protein 90 alpha family class B member 1)
- MKI67 (marker of proliferation Ki-67)
- VEGFA (vascular endothelial growth factor A)
- SCD (stearoyl-CoA desaturase)
- ARRDC3 (arrestin domain containing 3)
- RPS12 (ribosomal protein S12)
- ATP1B1 (ATPase Na+/K+ transporting subunit beta 1)
- CENPF (centromere protein F)
- HMGB2 (high mobility group box 2)
- RPS8 (ribosomal protein S8)
- PCBP2 (poly(rC) binding protein 2)
- PLOD2 (procollagen-lysine,2-oxoglutarate 5-dioxygenase 2)
- RPS2 (ribosomal protein S2)
- SET (SET nuclear proto-oncogene)
- RPL21 (ribosomal protein L21)
- TOP2A (DNA topoisomerase II alpha)
- SCNN1A (sodium channel epithelial 1 subunit alpha)
- FRY (FRY microtubule binding protein)
- RPL37A (ribosomal protein L37a)
- RPS17 (ribosomal protein S17)
- TXNIP (thioredoxin interacting protein)
- FTL (ferritin light chain)
- OGA (O-GlcNAcase)
- CKAP5 (cytoskeleton associated protein 5)
- SRRM2 (serine/arginine repetitive matrix 2)
- ENO1 (enolase 1)
- ZFP36 (ZFP36 zinc finger CCCH-type)
- PGK1 (phosphoglycerate kinase 1)
- RPLP1 (ribosomal protein lateral stalk subunit P1)
- SERPINA1 (serpin family A member 1)
- RPL18 (ribosomal protein L18)
- BCAS1 (brain enriched myelin associated protein 1)
- TPM3 (tropomyosin 3)
- SNTB1 (syntrophin beta 1)
- RPS27A (ribosomal protein S27a)
- TNS1 (tensin 1)
- ZNF292 (zinc finger protein 292)
- DENND4C (DENN domain containing 4C)
- HNRNPA1 (heterogeneous nuclear ribonucleoprotein A1)
- HDGF (heparin binding growth factor)
- HSP90AA1 (heat shock protein 90 alpha family class A member 1)
- ELF2 (E74 like ETS transcription factor 2)
- MMP7 (matrix metallopeptidase 7)
- YBX1 (Y-box binding protein 1)
- TNIP1 (TNFAIP3 interacting protein 1)
- NPM1 (nucleophosmin 1)
- LGR4 (leucine rich repeat containing G protein-coupled receptor 4)
- CXXC5 (CXXC finger protein 5)
- EEF2 (eukaryotic translation elongation factor 2)
- PKM (pyruvate kinase M1/2)
- ACSL3 (acyl-CoA synthetase long chain family member 3)
- GOLGA4 (golgin A4)
- APOL1 (apolipoprotein L1)
- MKNK2 (MAPK interacting serine/threonine kinase 2)
- HSPA4L (heat shock protein family A (Hsp70) member 4 like)
- CCNG2 (cyclin G2)
- ERBIN (erbb2 interacting protein)
- TMSB4X (thymosin beta 4 X-linked)
- ARID4B (AT-rich interaction domain 4B)
- HOXB3 (homeobox B3)
- SFTPA2 (surfactant protein A2)
- PPME1 (protein phosphatase methylesterase 1)
- TPI1 (triosephosphate isomerase 1)
- CNRIP1 (cannabinoid receptor interacting protein 1)
- RBPJ (recombination signal binding protein for immunoglobulin kappa J region)
- ZMYND8 (zinc finger MYND-type containing 8)
- NUCKS1 (nuclear casein kinase and cyclin dependent kinase substrate 1)
- DDIT4 (DNA damage inducible transcript 4)
- PPDPF (pancreatic progenitor cell differentiation and proliferation factor)
- FAM13A (family with sequence similarity 13 member A)
- CEBPG (CCAAT enhancer binding protein gamma)
- ITPKC (inositol-trisphosphate 3-kinase C)
- NR1D2 (nuclear receptor subfamily 1 group D member 2)
- PPP1R15A (protein phosphatase 1 regulatory subunit 15A)
- ANLN (anillin, actin binding protein)
- KRT19 (keratin 19)
- KPNA2 (karyopherin subunit alpha 2)
- ITGA1 (integrin subunit alpha 1)
- NFE2L1 (NFE2 like bZIP transcription factor 1)
- RNASE1 (ribonuclease A family member 1, pancreatic)
- RPL3 (ribosomal protein L3)
- S100A6 (S100 calcium binding protein A6)
- LCN2 (lipocalin 2)
- FNDC3B (fibronectin type III domain containing 3B)
- RPL23 (ribosomal protein L23)
- PDE8A (phosphodiesterase 8A)
- ELF3 (E74 like ETS transcription factor 3)
- CDK19 (cyclin dependent kinase 19)
- SMC3 (structural maintenance of chromosomes 3)
- REPS1 (RALBP1 associated Eps domain containing 1)

Decreased expression (100):
EXT1, LMO7, HSP90B1, ST3GAL1, TNFRSF21, SMAD3, HSPA5, TJP1, MYO1E, GAPDH, CD55, VCL, ATXN1, TRAPPC9, WWC1, SLC7A11, ACTN4, NFAT5, DNAJC3, IMMP2L, ROCK2, EIF3H, FLNB, CTBP2, PDIA3,
ZSWIM6, PTPRK, PITPNC1, PABPC1, SEPTIN9, TXNRD1, LAMA4, BCL2L1, IGF2BP2, TRIB1, SEC31A, IARS1, NSMCE2, NF1, HM13, ARHGAP32, AGO2, KRT20, GOLGB1, PATJ, EGR1, GCLC, ANXA2, MYH14, RTN3,
AGAP1, AKAP13, HDLBP, PRKN, TPT1, LRBA, SPRED2, GPRC5A, BAIAP2L1, CD2AP, POF1B, FOXO1, CCSER1, KRT8, EXPH5, ARIH1, SETX, AGR2, DDX5, LRRFIP1, NUP98, DST, GAREM1, ABCC3, EZR,
PDLIM5, TMEM65, OSBPL10, SGMS2, SLC20A2, UTRN, HIVEP1, INTS6, JMJD1C, ZC3HAV1, EPS8, RAB1A, PDIA4, WNT2B, ABTB2, SMURF2, BTBD9, ASAP2, STK24, NTN4, ZBTB20, TES, P4HB, RBM39, COG5

Gene list: Osimertinib (mesylate)_HT-29
Osimertinib (mesylate) perturbation in HT-29 cell line (Tahoe Therapeutics)
